# MEK-162

Organism: Homo sapiens
Source: Enrichr library LINCS L1000 Chem Pert Consensus Sigs
Set type: genes differentially expressed after treatment with a drug or compound
Resource: https://maayanlab.cloud/sigcom-lincs/#/Download

Up-regulated or higher (247):
ABHD4, ABLIM1, ACKR3, ACYP2, ADD3, ADI1, ADIRF, AHNAK2, AKR1C1, AKR1C2, AKR1C3, ALCAM, ALDH1A1, ALDH2, ALDH3A1, AMACR, ANXA4, AOPEP, APOL1, ARMCX3, ASPN, ATF3, ATP9A, BAMBI, BDH2,
BEX1, BST2, BTG1, BTG2, C1R, C1RL, C1S, CAPN1, CASP7, CCN3, CD44, CDKN1B, CEACAM6, CFB, CFLAR, CLIC3, CLU, CNN1, COBLL1, COMT, CRIP1, CRYAB, CYB5R2, CYP4B1, DDIT4,
DDX60, DECR1, DEPTOR, DGLUCY, E2F2, ECM1, EDN1, EFNA1, EGFL6, EHF, ELF1, ELF4, ERBB2, FEZ1, FGFR3, FILIP1L, FOSL2, FOXN3, FSTL1, FTH1, FXYD3, GAS1, GLUL, GPNMB, GPR137B,
GPX2, GRN, GSTK1, GSTM3, GSTP1, GSTT1, GSTZ1, HCFC1R1, HERC6, HLA-B, HLA-DRB1, HLA-E, HLA-F, HMGCS1, HMGN3, HSPB1, HSPB8, HTATIP2, HTR2B, IFI27, IFI35, IFI44L, IFI6, IFIH1, IFIT1,
IFIT3, IFIT5, IFITM1, IFITM2, IFITM3, IGFBP6, IL1R1, IL32, IRF6, IRF7, IRF9, ISG15, ISG20, ITGAV, ITGB4, JUP, KDM3A, KLF5, KRT13, KRT19, KRT5, LBH, LCN2, LMBRD1, LMO2,
LXN, LY6D, LY75, MAGED2, MAP7, MATN2, MDK, MEIS1, MFAP5, MICALL1, MINDY1, MMP10, MMP7, MN1, MSLN, MSMO1, MSRB2, MUC1, MVP, MX1, MX2, MXI1, MXRA5, MYL9, NEBL,
NEU1, NFKBIA, NMI, NUPR1, OAS1, OAS2, OPTN, ORAI3, PALLD, PBXIP1, PDGFD, PDLIM1, PDZK1IP1, PERP, PHACTR2, PIK3C2B, PIK3IP1, PIR, PLAAT4, PLSCR4, POLD4, PPIC, PROM1, PSCA, PSMB8,
PTGIS, PYCARD, QPRT, RAB9A, RARRES1, RARRES2, RASSF2, RCN1, REEP1, RFX5, RPS27L, RSAD2, RTP4, SAMD4A, SCGB1A1, SCGB2A1, SCPEP1, SEL1L3, SELENBP1, SELENOP, SERF2, SESN1, SH3BGRL, SH3YL1, SLC15A2,
SLC2A10, SLC44A4, SLC67A1, SLPI, SP100, SPATA20, SPINK1, SSH3, ST6GALNAC2, STAT6, SULF1, TACSTD2, TAP1, TAPBP, TAX1BP3, TCEAL1, THBS3, TM7SF2, TMEM47, TMEM59, TMT1A, TNFAIP2, TNFSF10, TNNC1, TOB1,
TP53I3, TPM1, TPM2, TRIM16, TRIM22, TRIM29, TRIM38, TSC22D3, TSPAN1, TTC39A, TXNIP, UBA7, UCP2, VAMP8, VTCN1, WBP1L, WDR45, WFDC2, YPEL5, ZBED1, ZBTB38, ZNF652

Down-regulated or lower (249):
A2M, ABCE1, ACOT7, ALDH1A3, ANGPTL4, ANP32E, ARG2, ASF1B, ASNS, ASPM, ATAD2, AUNIP, AURKA, BCAR3, BIRC5, BOP1, BRCA1, BRIX1, BUB1, BYSL, CA2, CCNA2, CCNB1, CD320, CDC25A,
CDC6, CDC7, CDCA3, CDKN3, CENPE, CENPF, CENPU, CEP55, CEP76, CHEK2, CHST2, CIT, COTL1, CSE1L, CSGALNACT1, CXCL9, DBF4, DCBLD2, DDX10, DDX39A, DDX56, DHFR, DIRAS3, DKC1, DLGAP5,
DNA2, DOCK4, DPH2, DSCC1, DTL, DUSP4, DUSP5, DUSP6, EBNA1BP2, ECT2, EGR1, EGR3, EIF3B, EIF4EBP1, ENC1, EREG, ESPL1, ETV1, ETV4, ETV5, EXO1, EXOSC8, EZH2, FANCG, FCN1,
FOSL1, G0S2, GAL, GEM, GINS1, GINS2, HAL, HELLS, HJURP, HK2, HMGA2, HMGB2, HMMR, HOMER1, HPCAL1, HSPA6, IER3, IGFBP1, IKZF1, IL13RA2, ITGA6, KCNN4, KCTD12, KIF11, KIF14,
KIF15, KIF18B, KIF20A, KIF20B, KIF23, KNTC1, LBR, LIF, LMNB1, LPL, LPXN, MAD2L1, MCM10, MCM3, MCM7, MELK, MFSD12, MIS18A, MKI67, MLPH, MMP1, MMP9, MRPS2, MRTO4, MSH2,
MTHFD1, MTRR, MYBL1, MYBL2, MYO10, NAA15, NCAPD3, NCAPH, NCBP1, NDC80, NEIL3, NEK2, NELL2, NETO2, NFE2L3, NME1, NOC2L, NOLC1, NOP16, NOP56, NPM3, NPTX2, NRP1, NUP205, NUSAP1,
ODC1, OIP5, ORC5, ORC6, PAICS, PAXBP1, PBK, PCDH9, PCNA, PCSK1, PDSS1, PEG3, PFDN2, PHGDH, PHLDA1, PHLDA2, PIK3R4, PLA2G2A, PLAT, PLK1, PNP, POLD2, POLE2, POLG2, POLR1E,
POLR3G, PPARG, PPAT, PPP1R13B, PRIM1, PRMT5, PRPF4, PRSS3, PSAT1, PSRC1, PUS7, RACGAP1, RAD51C, RBBP8, RFC3, RFC5, RGS17, RGS2, RINT1, RRM2, RRP15, RRS1, RTN1, RUVBL1, RUVBL2,
S100B, SCML1, SEH1L, SERPINE2, SH2B3, SHCBP1, SHMT2, SLC20A1, SMC4, SMCHD1, SNX10, SOX11, SOX9, SPAG5, SPC25, SPDL1, SPRY1, SPRY2, SPRY4, SRD5A1, SRGN, SRM, STEAP1, STX1A, TACC3,
TAF1A, TDO2, TIAM1, TIPIN, TMEM158, TMPO, TNC, TOMM40, TOP1, TOP2A, TPX2, TRIP13, TRMT13, TSEN2, TSR1, UBE2S, UCHL3, UCHL5, UPP1, VRK1, WDR3, YKT6, ZWILCH, ZWINT
